Gene list: CFTR_Deficiency_GDS1843_191_mouse_Lungs - Animals examined at 3 weeks of age
Species: Mus musculus (genes given as human orthologs)
Database: Harmonizome dataset GEO Signatures of Differentially Expressed Genes for Gene Perturbations
Study: GDS1843
Link: http://www.ncbi.nlm.nih.gov/geo/query/acc.cgi?acc=GDS1843
Set type: gene perturbation
Association: gene-gene associations by differential expression of gene A following perturbation of gene B
Measurement: gene expression by microarray

Increased expression (191):
DYNLT1, TIPARP, CLCA1, KRTDAP, CLCN2, SYPL1, APOD, NMU, IARS1, PHKG1, THRB, STIM1, TEKT2, IRF3, ZIK1, GOT1, SACK1F, COL22A1, MAFB, CDC5L, KIF9, POU3F3, CRABP2, ODF2, CYP3A7,
DCTN2, COCH, IL6, SMDT1, CBL, RHOJ, SCNM1, DERL1, CKM, POLE2, PAX4, VRK3, SERPINB2, NEUROD4, SEMA6C, NPL, DCTN1, SNCB, MYO7A, ACTA1, ERMP1, AKAP7, NR1D2, INPP5B, CCND2,
FRK, GPN1, COPE, BGLAP, ASL, KLF1, SH3YL1, MPEG1, TSPAN5, TRIM46, ZFAND5, PPP2CB, HDHD5, PLIN4, MLX, ICOS, PSME3IP1, KRT13, GALNT2, GOLPH3L, NOCT, RPTN, IFT20, TSLIG3A, AXIN1,
TNFAIP6, ASPRV1, ZFHX4, PKP3, SUMO1, FARSB, RSPH1, ITGB5, GFM2, MAB21L2, PI4K2A, MYO1E, SLC39A7, USP22, LBR, RCE1, FGL2, SIAH1, MPRIP, SPRR1A, PAK3, MAP3K12, CEP250, GTF2F2, PSENEN,
AGT, UQCRC1, GAD1, NUP50, RBM22, ERH, SAFB, ITGAM, CETN1, PRPS2, SETD1A, WASHC3, RBMX, ITGB4, HDAC6, SUV39H2, CYTH1, EBF2, TNPO1, CARHSP1, AK4, SCG5, DDX39B, PSME1, PPRC1,
PCLO, AGTRAP, EXOSC10, CCL17, TNFAIP3, PDK4, IDH2, IST1, SLCO3A1, FGF6, LY86, NCOA5, PKP1, RIOX2, SYCP3, PRADC1, PTOV1, DSC1, CCDC6, FASTK, RPL18, KRT4, AP3M1, NPR1, FUCA1,
ZMYM4, DTNB, SLC39A9, MRPL43, CHRNB1, MED10, SEPTIN10, MLYCD, CWC22, PTGER3, MTX1, SPRR3, HSPA1L, ALOX12B, CA6, SGPL1, B4GALT1, DBP, MAN2A1, GJB3, PPP1CB, PRG2, CEBPA, SND1, RIT1,
MAPT, UQCC2, ZNF354A, GPR65, FKBP5, GC, EFNA5, SUMO3, ZFAND6, AP3D1, SERPINB4, CCL11, ABHD14A, SLC60A1, RHOU, VIL1

Decreased expression (285):
ABCF1 ABHD16A ACAD9 ACVR1B ACY3 ADAMDEC1 ADGRD1 AEBP1 AGFG1 AGTR2 AKAP4 ANKRD33B AOAH AP1B1 AP1S2 APOM ARL10 ARPC2 ARRB1 ATG16L1 ATN1 AURKB BOD1L1 BOK BTC
CA14 CAB39L CACNA2D1 CALCR CANX CAST CCNG1 CD3D CD53 CD72 CD96 CDC25A CDIPT CDKN3 CELF2 CENPL CES1 CFAP184 CFI CHD7 CLDND1 CLEC3B CLK3 COQ5 CORO1B
COX14 CR2 CSNK2A2 CTBP1 CUEDC2 CUL7 CXCL3 CYP2J2 DBF4 DENND5A DLGAP5 DNAAF11 DNAH8 DNAL4 ECM1 EEF2K EGR2 EHF ELOC EMB EMC2 EN1 ENTPD2 EREG FABP7
FAM3D FCHO1 FGF11 FGF2 FIS1 FJX1 FKBP1B FLNB FN1 FOXD3 FOXD4 FUT9 FXYD1 GABRG2 GGT1 GJA3 GNG5 GP5 GPR37 GPR83 GPRASP1 GREM1 GSX1 GZMK H1-6
HAL HAPLN1 HASPIN HEMGN HOXC9 HOXD1 HSPA14 HTR2C IGF2R IL12RB2 IL5RA INTS7 KALRN KAT2A KCNA5 KCND3 KCNJ4 KCNU1 KCTD20 KIF1A KIF20A KLRG1 KRT14 KRT27 LALBA
LAMB2 LAMB3 LIF LIN9 LMX1B LRRN1 LYPLA1 MACROD2 MAP2K2 MAP4K2 MAPK13 MARVELD1 MATN1 MED12L MIF MMP2 MRAS MSTN MTRF1L MYF6 MYL2 NAPB NAXE NCOA2 NDE1
NDP NDUFAB1 NEUROD1 NEXMIF NF2 NFE2L3 NIT1 NKX2-3 NKX2-8 NME4 NPPC NRL NSDHL NXPH2 OCM OR2S2 OR6A2 ORC5 PACS1 PADI1 PCBP2 PCM1 PDK3 PEX11B PF4
PIAS3 PIGY PLD1 PLEKHH1 POLR1A POLR2G PON2 POU1F1 POU2F2 PPDPF PPP6C PRKD3 PRL PRPF6 PRSS2 PTPRO RAB14 RAB8A RARRES2 RAX RBM15 RBP2 RGR RGS11 RNF44
RPAP3 RPL35 RPRD1A RRP9 SCAMP2 SCN1A SCRG1 SERF2 SERPINA1 SERPINA5 SERPINI1 SGCD SH2D1A SH3GL2 SLC22A25 SLC27A3 SLC30A1 SLC34A1 SLC34A2 SLC4A1 SLC4A5 SLC7A11 SMAD1 SMARCA5 SMNDC1
SNRPB SNX27 SOWAHA SPAG7 SPEF1 SPINK1 SPOCK1 SPTA1 SREBF1 SRSF4 SSX2IP ST3GAL3 STK3 STK36 STRN4 SURF2 SYCE2 SYT1 TAC1 TACC3 TACSTD2 TAL2 TARS1 TBC1D20 TCL1A
TGFBR2 TGFBR3 THBD TMED4 TMED9 TMEM123 TMEM214 TOP1 TRHR TRPC5 TSSK1B TSSK2 TTK TUBB2A TULP2 TXN TYRP1 UBA2 UBR5 UMOD UNCX USP24 USP29 VKORC1 VPS16
WASF2 XCL1 YWHAB ZDHHC16 ZIC1 ZKSCAN1 ZNF761 ZNHIT3 ZPBP ZSCAN2
